# CPC005 A549 24H-gr 103691-10.0

Organism: Homo sapiens
Source: Enrichr library LINCS L1000 Chem Pert
Set type: genes differentially expressed after treatment with a drug or compound
Resource: https://clue.io/

Up-regulated or higher (83):
- ABL1 (ABL proto-oncogene 1, non-receptor tyrosine kinase)
- ADAM18 (ADAM metallopeptidase domain 18)
- AKAP8 (A-kinase anchoring protein 8)
- AMZ2 (archaelysin family metallopeptidase 2)
- APOA1 (apolipoprotein A1)
- ARHGAP28 (Rho GTPase activating protein 28)
- ARMC8 (armadillo repeat containing 8)
- ASS1 (argininosuccinate synthase 1)
- ATXN10 (ataxin 10)
- B9D2 (B9 domain containing 2)
- BATF (basic leucine zipper ATF-like transcription factor)
- BBIP1 (BBSome interacting protein 1)
- BCL11A (BCL11 transcription factor A)
- C1D (C1D nuclear receptor corepressor)
- CA12 (carbonic anhydrase 12)
- CA14 (carbonic anhydrase 14)
- CACYBP (calcyclin binding protein)
- CBFA2T2 (CBFA2/RUNX1 partner transcriptional co-repressor 2)
- CD53 (CD53 molecule)
- CDC20 (cell division cycle 20)
- CDHR1 (cadherin related family member 1)
- CDK2 (cyclin dependent kinase 2)
- CDS2 (CDP-diacylglycerol synthase 2)
- CEP72 (centrosomal protein 72)
- CFAP45 (cilia and flagella associated protein 45)
- CHRDL1 (chordin like 1)
- CIZ1 (CDKN1A interacting zinc finger protein 1)
- CLCN7 (Cl-/H+ antiporter 7)
- CLPX (caseinolytic mitochondrial matrix peptidase chaperone subunit X)
- CLTA (clathrin light chain A)
- CPNE6 (copine 6)
- CR2 (complement C3d receptor 2)
- CRISP1 (cysteine rich secretory protein 1)
- CST6 (cystatin E/M)
- DCAF11 (DDB1 and CUL4 associated factor 11)
- DLGAP1 (DLG associated protein 1)
- DLGAP4 (DLG associated protein 4)
- DNAJC9 (DnaJ heat shock protein family (Hsp40) member C9)
- DSG2 (desmoglein 2)
- EP400 (E1A binding protein p400)
- EPS8 (EGFR pathway substrate 8, signaling adaptor)
- ERLIN1 (ER lipid raft associated 1)
- ETS2 (ETS proto-oncogene 2, transcription factor)
- FICD (FIC domain protein adenylyltransferase)
- GHR (growth hormone receptor)
- GMNN (geminin DNA replication inhibitor)
- GNAI3 (G protein subunit alpha i3)
- GNB5 (G protein subunit beta 5)
- GRK6 (G protein-coupled receptor kinase 6)
- HBB (hemoglobin subunit beta)
- HNRNPD (heterogeneous nuclear ribonucleoprotein D)
- IGFBP1 (insulin like growth factor binding protein 1)
- IL13RA1 (interleukin 13 receptor subunit alpha 1)
- INPP5B (inositol polyphosphate-5-phosphatase B)
- ITGB3 (integrin subunit beta 3)
- ITGB5 (integrin subunit beta 5)
- KCNH6 (potassium voltage-gated channel subfamily H member 6)
- LOXL1 (lysyl oxidase like 1)
- MAPK1IP1L (mitogen-activated protein kinase 1 interacting protein 1 like)
- MSH6 (mutS homolog 6)
- NAV2 (neuron navigator 2)
- NAXD (NAD(P)HX dehydratase)
- NEMP1 (nuclear envelope integral membrane protein 1)
- NOTCH1 (notch receptor 1)
- NPBWR2 (neuropeptides B and W receptor 2)
- NR2E3 (nuclear receptor subfamily 2 group E member 3)
- NR2F6 (nuclear receptor subfamily 2 group F member 6)
- NUDT2 (nudix hydrolase 2)
- PMP22 (peripheral myelin protein 22)
- PMPCA (peptidase, mitochondrial processing subunit alpha)
- PNLIPRP2 (pancreatic lipase related protein 2 (gene/pseudogene))
- PPFIBP1 (PPFIB scaffold protein 1)
- PPIA (peptidylprolyl isomerase A)
- PRLH (prolactin releasing hormone)
- RARB (retinoic acid receptor beta)
- SSBP2 (single stranded DNA binding protein 2)
- ST3GAL6 (ST3 beta-galactoside alpha-2,3-sialyltransferase 6)
- STAMBP (STAM binding protein)
- TAPBPL (TAP binding protein like)
- TMEM132A (transmembrane protein 132A)
- VPS26C (VPS26 endosomal protein sorting factor C)
- ZWILCH (zwilch kinetochore protein)
- ZWINT (ZW10 interacting kinetochore protein)

Down-regulated or lower (57):
- URI1 (URI1 prefoldin like chaperone)
- NR4A2 (nuclear receptor subfamily 4 group A member 2)
- NALF2 (NALCN channel auxiliary factor 2)
- CD81 (CD81 molecule)
- GOSR1 (golgi SNAP receptor complex member 1)
- ETF1 (eukaryotic translation termination factor 1)
- PSME1 (proteasome activator subunit 1)
- HEMK1 (HemK methyltransferase 1, mitochondrial release factors N(5)-glutamine)
- ITCH (itchy E3 ubiquitin protein ligase)
- COX7A2 (cytochrome c oxidase subunit 7A2)
- CASP10 (caspase 10)
- ZNF862 (zinc finger protein 862)
- ERGIC3 (ERGIC and golgi 3)
- RAC2 (Rac family small GTPase 2)
- ALDOA (aldolase, fructose-bisphosphate A)
- B3GALT1 (beta-1,3-galactosyltransferase 1)
- NHLRC2 (NHL repeat containing 2)
- NRTN (neurturin)
- APEH (acylaminoacyl-peptide hydrolase)
- CMA1 (chymase 1)
- DRD1 (dopamine receptor D1)
- ACRV1 (acrosomal vesicle protein 1)
- TCEA2 (transcription elongation factor A2)
- PPIL2 (peptidylprolyl isomerase like 2)
- DCTN5 (dynactin subunit 5)
- CASKIN2 (CASK interacting protein 2)
- POLD4 (DNA polymerase delta 4, accessory subunit)
- KYAT3 (kynurenine aminotransferase 3)
- CD86 (CD86 molecule)
- MSRA (methionine sulfoxide reductase A)
- GABRR2 (gamma-aminobutyric acid type A receptor subunit rho2)
- MIF (macrophage migration inhibitory factor)
- ANKRD12 (ankyrin repeat domain 12)
- TP53BP2 (tumor protein p53 binding protein 2)
- SPEN (spen family transcriptional repressor)
- FGFR3 (fibroblast growth factor receptor 3)
- KLHL26 (kelch like family member 26)
- BCAN (brevican)
- NRSN2 (neurensin 2)
- ATXN7L1 (ataxin 7 like 1)
- MPZL1 (myelin protein zero like 1)
- ASIC2 (acid sensing ion channel subunit 2)
- CDX1 (caudal type homeobox 1)
- CLN3 (CLN3 lysosomal/endosomal transmembrane protein, battenin)
- PCK2 (phosphoenolpyruvate carboxykinase 2, mitochondrial)
- ZNF821 (zinc finger protein 821)
- CRY2 (cryptochrome circadian regulator 2)
- GPR22 (G protein-coupled receptor 22)
- ADM (adrenomedullin)
- LIPA (lipase A, lysosomal acid type)
- EIF4A1 (eukaryotic translation initiation factor 4A1)
- ARG2 (arginase 2)
- KCNMA1 (potassium calcium-activated channel subfamily M alpha 1)
- CLEC1B (C-type lectin domain family 1 member B)
- EP300 (EP300 lysine acetyltransferase)
- PMS2P3 (PMS1 homolog 2, mismatch repair system component pseudogene 3)
- FDFT1 (farnesyl-diphosphate farnesyltransferase 1)
